# BRD-K49328571_dasatinib_MCF10A_24_h_0.04_um

Organism: Homo sapiens
Source: Harmonizome dataset LINCS L1000 CMAP Signatures of Differentially Expressed Genes for Small Molecules
Set type: small molecule perturbation
Association: gene-small molecule associations by differential expression of gene following small molecule perturbation
Measurement: gene expression by L1000 assay

Increased expression (111):
CP ALOX5AP HPGD PYCARD CAPN1 1060P11.3 PDZK1IP1 CXCL13 RARRES2 CD14 CTSD GAS1 ACKR3 GPM6B HIGD2A IFIT1 MGP TNFSF10 S100A8 CARMIL1 PEG3 DMAC2L TST ARL6IP5 BCL6
PTGDS PPL TMEM47 S100A4 CYP4B1 AQP3 PROM1 ADH1B NR2F2 ITGB4 NCK1 KYNU ADAMDEC1 FGF9 SELENBP1 LXN VCAN GABRP HOXA5 LTBP3 SLC16A7 EPHA3 SCNN1A BST2 LY6E
NFIL3 BTG1 TSC22D3 ASS1 CHRDL1 RARRES1 CPE TRIM29 SMARCD3 TCN1 CFB S100A9 TRIM22 RIPOR2 SERPINF1 BPIFA1 PRDX2 FAXDC2 S100P COL14A1 LMO2 TMT1A CA2 CASP1 RPL31
DCN MEIS1 TIMP3 NOTCH1 LUM PLK2 S100A14 ZMIZ1 TPD52L1 C1orf54 FRZB PLEKHB1 SLC6A14 NR4A2 C7 LGALS3BP FABP4 PRR15L SLPI INAVA P4HTM C3 SPINT1 MX2 CLDN7
LYZ RGS2 MUC1 GLRX SPINK1 CFD MECOM ABAT VNN1 CLDN3 RGS1

Decreased expression (52):
PTHLH EPB41L2 ANXA1 MICAL2 CAV1 GSDME CHMP6 SERPINE2 NT5E CAVIN1 SPTBN1 NOP56 CADM1 FOSL1 P3H2 COL4A1 COL4A2 MYO10 NSFL1C TUBB2A ATP1B1 INHBA CTNNAL1 SERPINE1 ADRB2
ODC1 DKK3 UCHL1 CCN1 NRG1 SNRPB IL32 STEAP1 IGF2BP3 MALL SCGB2A2 YKT6 MYBL2 GINS1 MCM7 TUBB4B NID2 FST RFC2 BMP2 HMGB2 ADM LAMC2 RRM2 HMGA2
RCAN1 VEGFC
